Goserelin (acetate)_SK-MEL-2
Homo sapiens, Harmonizome dataset Tahoe Therapeutics Tahoe 100M Perturbation Atlas

Goserelin (acetate) perturbation in SK-MEL-2 cell line (Tahoe Therapeutics)

Set type: drug perturbation
Association: gene-drug perturbation associations by differential expression of gene following drug perturbation
Measurement: gene expression by RNA-seq

Increased expression (100):
AKAP12, DST, HNRNPA2B1, GBE1, RAD51B, NRG3, DCBLD2, ANGPTL4, GOLGB1, MSN, ASPH, FMN1, FHIT, IGFBP3, RPS3, SERPINA3, HDAC9, LINGO2, SFTPA2, DDX5, HSPA8, EIF4G1, NLGN1, IFI44L, PITPNC1,
MDGA2, TAPBP, CENPF, TPM3, PPFIBP1, KTN1, SIPA1L1, EXOC4, IFIT3, ARHGAP5, CFAP20DC, NFE2L1, AGAP1, PARP14, OSBPL10, PRELID2, RUNX1, AMOTL1, MAGI2, FMNL2, SUMF1, MYH9, MAML3, HNRNPU, EHBP1,
PDE4D, FAM219A, COMMD10, HDAC4, PPIA, CBX3, SON, HSP90AB1, CDC42BPA, FGGY, MELTF, IFI44, WWTR1, SERPINB6, PMEPA1, IFI6, ATXN1, PLAT, OPHN1, TRIP12, HIVEP2, RANGAP1, ZBTB20, VEGFA, ITGA2,
ZMIZ1, LAMB1, IFI16, EIF4G2, AKAP9, TOB2, GRID2, KDM4C, PRPF40A, DIP2C, RIGI, TCOF1, LPP, PTK2, BCAP31, ZC3HAV1, SEPTIN9, MACF1, SFPQ, RPL14, SETBP1, ASPM, UBASH3B, TANC2, UTRN

Decreased expression (100):
VIM, GAPDH, HSPA5, LSAMP, CXCL8, HSP90B1, VDAC1, PMEL, PABPC1, FTL, FN1, UBC, SQSTM1, RPLP1, EEF2, EIF1, SREBF2, SERPINE2, CCND1, ANKRD1, IER3, PGK1, ST13, ERO1A, ENO1,
SLC25A36, ACTG1, LOC112694756, SPARC, RAB7A, NAMPT, ICAM1, SPAG9, RPS24, CANX, KDM3A, NEDD4L, WDR45B, ARL6IP1, TMSB10, PKM, DLG1, CA8, TKT, TSC22D2, RPS27A, ELL2, RHOA, TBL1XR1, MT2A,
EXT1, TPT1, CTSD, TFG, HLA-E, RLF, PPFIA1, RPS16, CALU, RPS8, RPL31, HMGA1, PTTG1IP, BRWD3, INPP4B, PTMA, MSI2, IFRD1, RBPJ, TFRC, ZNF292, RPS5, USP3, WAC, SRP54,
MARCHF1, RPS20, SOD2, PFKFB4, CLINT1, RHEB, TAF1D, ANXA2, ARF1, ARPC2, GNAS, ITGB1, CALR, GNS, LITAF, AKAP10, RPL38, WSB1, MXI1, RPL39, IL1RAP, RPL28, BCAS3, LMAN1, MARK3
